HMGA2 OE mouse GSE24071 sample 2563
Mus musculus, Enrichr library Gene Perturbations from GEO

Study: GSE24071
Set type: genes differentially expressed after knockdown, knockout, mutation or overexpression of the named gene
Resource: http://www.ncbi.nlm.nih.gov/geo/

Up-regulated or higher (382):
2210408I21Rik, 2810408A11Rik, 3426406K10Rik, 3830403N18Rik, 3830408C21Rik, 4930453N24Rik, 4930503L19Rik, 4930555G01Rik, 4930555K19Rik, 4930563M21Rik, 5530400C23Rik, Aak1, Abcd2, Acot10, Acsl3, Adh6b, AI747448, AI987944, Prg3, Akap17b, Akr1b10, Alg14, Alms1, Ankrd13c, Ankrd49,
Ap5m1, Arhgap5, Aspn, Atm, Atp13a3, Atp6ap1l, AY358078, B3galt2, BC002059, BC024978, BC027231, Bhlhb9, Borcs7, Bpnt2, C030016D13Rik, C130073F10Rik, C1s1, C330018D20Rik, Calml4, Ccdc122, Ccdc127, Ccdc158, Ccdc66, Ccl3, Ccnc,
Ccnq, Cd226, Cd59a, Cd59b, Cd69, Cdkl5, Cenpo, Cenpp, Cenpq, Cenpw, Cep112, Cep70, Cfap97, Chml, Chpt1, Cldn34c1, Clhc1, Cmtr2, Commd10, Commd6, Cox19, Cpa3, Crxos, Cst7, Csta1,
Ctso, Cyp2j6, Cyp4f16, Cysltr2, Dcaf10, Dclk2, Dcun1d1, Ddx3y, Dennd11, Dennd4c, Dus4l, Dusp21, Ear1, Ear10, Ear12, Ear6, Eef1akmt2, Eif2s3y, Eif4a3l1, Elmod2, Enkur, Enpp4, Enpp5, Eola1, Exo1,
F2r, F630048H11Rik, Fam228b, Fam72a, Fancb, Fkbp7, Fsd1l, G730007D18Rik, Gal3st4, Gbp2, Gca, Gcfc2, Gid4, Gimap9, Gla, Glmn, Gm10509, GM10850, Gm12618, Gm3604, Gm9911, Gml2, Gna14, Gnpda2, Gnpnat1,
Got1, Gpr82, Gpx2, Gspt2, Gsta4, Gtf3c3, Gtpbp10, H2bc8, H3c15, Hcn2, Hesx1, HPVC-PS, Htr2b, Ier2, Ifi205, Ifnk, Ift74, Igkv5-43, Il15, Il1rl2, Il22b, Iqcg, Itgb3bp, Jade3, Jtb,
Kansl1l, Kbtbd3, Kbtbd8, Kcna4, Kctd18, Kdm5d, Kifap3, Kin, Klk1b24, Klk1b3, Krtap31-1, Kyat3, Lcmt2, Lig4, Lipt1, Lmbrd2, Lrrc1, Lsm8, Ltn1, Ly6a, Lypla1, Lysmd3, Lztfl1, Maip1, Maoa,
Mapda, Mblac2, Mboat2, Mcm9, Mcoln2, Med21, Med31, Mettl28, Micu3, Mir15b, Mir181a-2, Mir302b, Mir32, Mir350, Mir374b, Mir466, Mir505, Mmd, Morc4, Mrpl47, Mrps18b, Ms4a6b, Mterf3, Mthfd2l, Mthfsl,
Mx2, Mynn, Myo9a, Naa20, Nae1, Naip5, Naip7, Nars2, Nbeal1, Ndufaf6, Neto2, Nipa2, Nit2, Nkrf, Nlrp4e, Npat, Nr2c1, Ear2, Nxt2, Ogn, Olfr197, Omd, Or10al3, Or10x4, Or13a27,
Or1e23, Or1e26, Or1o11, Or51g1, Or5ak23, Or5an6, Or5aq6, Or5b106, Or5b124, Or5h24-ps1, Or5i1, Or5w1, Or7g29, Or8g27, Or8h8, Or8j3c, Or8k1, Or8k33, Pde3b, Pdss1, Phf11c, Pigc, Plag1, Platr8, Plgrkt,
Pofut4, Ppbp, Ppp1r14bl, Prb1b, Prg2, Prps1l3, Ptcd2, Ptger3, Ptpn4, Qtman, Qtrt2, Rad9b, Radx, Ramacl, Rbis, Rbm12b2, Rdh18-ps, Rgs1, Rhbg, Rlig1, Rmdn2, Rnf2, Rnu12, Rpp38, Rrp8,
Rsl1, Rwdd3, Rwdd4a, S100z, Sccpdh, Scin, Sh2d1a, Shq1, Slc10a1, Mup1, Slc25a2, Slc25a21, Slc35a3, Slc35e3, Slco4c1, Slfn8, Smim26, Snora20, Snora62, Snord118, Snord35a, Snord53, Snord68, Snx16, Snx7,
Spinkl, Ssxb10, St6galnac3, Stam, Stfa3, Tacstd2, Taf4b, Tasl, Tbc1d12, Tceal1, Thap6, Thoc2l, Thumpd2, Timcc, Timd2, Tiparp, Tjp1, Tm2d1, Tmem14c, Tmem167, Tmsb15l, Tomt, Trim13, Trim23, Tspan6,
Ttc27, Tyw2, Tyw3, Uba6, Ube2j2, Ube3d, Ucma, Uqcc3, Uqcc6, Usp51, Uty, Uxt, Vamp7, Vaultrc5, Vmn1r17, Vmn2r84, Vmn2r87, Wdr45b, Wdr46, Wfdc17, Xlr, Xlr3b, Xrcc2, Zbtb41, Zc3h12c,
Zdhhc17, Zfp113, Zfp119b, Zfp322a, Zfp35, Zfp418, Zfp426, Zfp442, Zfp455, Zfp459, Zfp518a, Zfp563, Zfp623, Zfp661, Zfp708, Zfp709, Zfp748, Zfp758, Zfp759, Zfp773, Zfp820, Zfp830, Zfp873, Zfp931, Zfp934,
Zfp942, Zfp944, Zfp947, Zfp953, Zfp975, Zhx3, Zng1

Down-regulated or lower (218):
Zdhhc1 Mir363 Or5an1c Tubb3 Potefam3a H2bc23 Trappc3 Zfp389 Ighv3-6 Alas2 Ighv1-26 Upk1b Tmbim1 Plbd1 Tas2r143 Snord3a Mir695 Sstr5 Gpc2 Or5g26 Ctss C1qb Ltf Or11h6 Ifnl2
Slco1a5 Slc41a2 Snora7a Slfn1 4930470P17Rik Ifi27l2a Gpr141 Glt28d2 F13a1 Csta3 Mir202 Tubb2b Myzap Oaz2 Spi1 Saa3 LOC435333 C1s2 Syngap1 1700001L05Rik Scgb1a1 Grm5 Siglech Gbp6 Ighv1-72
Ifit3 Gm9785 Krtap10-10 3110070M22Rik Gga3 Magea6 Mir30e Igkv8-30 Rab1b Ptms Slc4a1 Cd79a Otud1 Bcl2l1 H2ac15 Zfp516 Or5g29 C3 Cd2 Pglyrp1 H2ac23 IL1F9 Or51f2 Myl10 Or10d4
Ngp Fcmr Psap H2-Aa Cd74 Or1j14 Or6e1 Or56b1 Vamp2 Or2y11 Eif4h Fcer2a Igha Man2b1 Mup6 Hsd17b11 Mtss1 Fcrla Fcrl1 1700066M21Rik Or10d3 Gbp4 Vrtn Or2ag1 AY512949 Cxcr2
Or2y12 Plac1 Slc51a Igkv1-117 Slpi Furin Or52z14 H2ac19 Siglecl1 Or1s2 Or52s6 4933427E11Rik Ccr9 Dpysl2 Muc17 Mab21l2 Igkv6-23 Pate5 Hbq1a Bank1 HIST1H2AP Gtpbp2 Krtap20-2 LOC433053 Mir697
Btg2 Pax5 Igkv6-15 Meikin Hoxb5 Ifi208 Snord61 Usf1 Zfp367 Tex52 Cd209d BC018473 H2ac21 H2bc6 H2bc7 Entpd1 Ighv14-2 Fn3k Or52n2c Chp2 Ctag2 AF357355 Treml6 Ighm H4c6
Mir674 Bach2 Or1m1 Mela Iglc3 Prl2c5 H2ac7 Or2y3 Rnf169 Tmem98 Tmem50b Or1ad6 Fam181a Mcam Vmn2r22 Or2m12 Sprr2e Tent5c Igkv10-96 Ccl5 Or51ah3 Armc5 Gm15760 Tex19.1 Prkaca
Kcnj14 H4c2 H4c3 Stfa1 Ubl3 Or11g2 Pram1 Ifit3b Wnt7a Chil5 Slc5a1 Krtap9-22 Pgr Pgpep1l Jchain Kynu Cd72 Snora44 Defb10 Or7g27 D130046C19Rik Mir339 Lsp1 D130062J21Rik Igk-V28
Endou H2ac18 Igkj1 H2ac11 H4c4 Ikzf3 Ccdc149 Vmn1r148 Or7a42 Cybb Mir667 Or52n3 Zfp780b Slc44a5 Sp140 Or8b56 Igkv1-135
